# Blocking Inhibitory Nkg2A Overcomes GSE127081 1

Organism: Homo sapiens
Source: Enrichr library RNAseq Automatic GEO Signatures Human
Set type: genes differentially expressed between conditions of a GEO RNA-seq study

Up-regulated or higher (250):
AC008072.1 AC008074.1 AC063976.7 AC068533.7 ACTG1P9 ADAP1 ADGRG1 AGAP6 AGK AHI1 AK4 AKAP17A AL365181.1 AL365273.1 ALDH7A1 AMPD2 ANKLE1 ANKRD30BL ANKRD37 AP003068.18 ARAP2 ARRDC2 ASB2 ATG9B AURKAIP1
AURKAP1 B4GALT1 BACH2 BCL2A1 BCL2L1 BDKRB1 BEST1 BTBD19 C8orf34 C8orf58 CBLB CCDC157 CCDC184 CD163 CD55 CITED2 CLDN11 COG3 CRLF1 CSF2 CYB561 DAPK2 DENND5A DGKZ DHRS3
DNAH1 DNAJB1 DOK2 DOT1L DTHD1 DUSP1 DUSP2 DVL1 DZANK1 EEF2 EFHD2 EFNB1 EGR2 EHD1 EIF2A EIF2AK3 EIF3G EIF5AL1 EME2 ENC1 FAM117B FBXW7 FES FGFBP2 FHIP1B
FHL3 FKBP11 FKBP2 FOSB FSCN1 GFI1 GNLY GRAMD1B HEXIM1 HIC1 HSPA1B HSPA6 ICAM2 IL21R IL6R IMPDH1P10 INO80B IQCF3 IQCK IRF8 ISCA1P1 ITPKC JUNB JUND KDM6B
KIR3DX1 KMT2B KRT18 KSR1 LAX1 LDHAP2 LRRC75A LSAMP LSM12P1 LTO1 LYST MAL MCRIP2 MESP1 METAP1D MIF MOB3C MPP4 MTRNR2L12 MTRNR2L8 MYADM MYH3 MYLIP MZB1 NAT9
NCDN NECTIN1 NFKBIA NFKBID NFKBIZ NID2 NIM1K NOTCH4 NR4A1 NR4A2 NR4A3 OSGIN1 P2RX5-TAX1BP3 P4HA2 PABPC1L PAM16 PATE4 PCDHGA8 PDE4A PDE7B PFKFB3 PGCKA1 PIK3C2G PIP5K1C PITPNM2
PLB1 PLD6 PLK3 PRDM13 PRMT2IP PSD PTP4A3 PYCR3 RAB38 RALGDS RAPGEFL1 REXO1 RFX1 RGPD5 RGS3 RHOB RIN3 RNF122 RNF207 RNF43 RP11-12J10.3 RP11-231C14.4 RP11-288H12.3 RP11-427P5.3 RP11-468E2.2
RP11-568K15.1 RP4-614O4.11 RP4-734P14.4 RPL13 RPL18A RPL41P2 RPL8 RPS2 RPS2P5 SARS2 SAT1 SCARF1 SERPINB9 SERPINE1 SFXN4 SH2B1 SH2D2A SH3BP2 SIGLEC8 SKOR1 SLC16A3 SLC19A3 SLC22A25 SLC25A22 SLC25A28
SLC25A30 SLC35D4 SMAD3 SPATA31G1 SULF2 TAF1C TBX21 TGIF2 TGM4 THBS1 TIAM2 TIMM9 TINCR TMEM213 TMPRSS13 TMPRSS3 TNFRSF14 TNFRSF4 TOB2 TRAF1 TRBJ2-4 TRBJ2-6 TRDV3 TRGC2 TRIM16L
TRIM8 TRMT2A TSC22D3 TSPYL3 TTLL10 TTYH2 TXNDC11 UBE2F UBQLN4 UCP3 UQCC4 VDR VEGFA VSIR WDR74 XCL1 YDJC ZC3H12A ZDHHC9 ZNF324 ZNF394 ZNF559-ZNF177 ZNF660 ZNF783 ZNHIT2

Down-regulated or lower (250):
FANCI, MELK, ZDHHC20, CEP55, FIRRM, CCNE2, NAP1L2, ZWILCH, SPINT1, CTSA, SGTB, CD164, SMC4, NCAPH, STAT1, HMGN1, C4orf46, ALG10B, ABHD17C, CBFB, B3GLCT, MND1, SRSF1, IGSF8, TMEM191A,
DSTNP2, MBOAT2, TTLL7, CDCA7, PBK, FANCG, CTC-432M15.3, CKAP2, CCDC15, CTSC, PAK1, B4GALNT1, IFI44, DYNLT2B, MICAL1, FAS, YWHAH, CCDC171, PLXNB2, CCDC82, TCF19, KIRREL2, C11orf71, GPR180, MCM10,
TEX21P, PLK4, ERCC6L, SASS6, SCML2, DEK, SERPINI1, SRP54-AS1, IL18, IL17RD, CASP3, CDH17, RALGAPA2, DSCC1, SAE1, UHRF1, TTK, UBE2T, LY75, PGAP1, SKA3, RAD54B, EHHADH, NPTXR, RAD51AP1,
RENBP, FAM131B, SKA1, SNTA1, ADGRA2, SESN1, GCLC, OIP5, CTDSPL2, AC087350.1, SUZ12, KDSR, HCG9P5, AGL, LTC4S, TPGS2, RFC3, MMS22L, ERI2, UBR7, FAABTP, SPC25, CEP57L1, LRP11, PKIA,
ATAD2, BRIP1, RAD54L, MGME1, FUT7, ATPSCKMT, KCNQ1, IGSF3, FEN1, OXCT1, MCC, CENPQ, RPA3, PHF6, MSMO1, OAS3, LDB2, PTPRG, SNX8, MCM8, RSAD2, FAM111B, ESCO2, BRCA1, MREG,
FDXR, RAD51, TUBA1B, TUBG1, CES4A, ADAM28, SNX24, HFE, SMC2, SGO2, CEP152, UBTD2, HSD3B7, CYFIP1, LEF1, GLYAT, ABCA11P, LIPA, EOGT, ITPR2, KNL1, DNMT3B, DMC1, NUP43, RP1-199J3.5,
PCK2, RRM1, CDK1, SPIN4, SNURF, ITGA3, TYMS, DDIAS, HHEX, NCAPG2, VSTM2L, RRM2, EXO1, GGH, DNA2, DTL, TMEM178B, LIN9, PIR, LRRC58, DERA, CASKIN2, MRE11, GCA, GINS1,
CIBAR1, ZWINT, GINS4, LAMP1, DHFR, GNB4, MYBL2, TM7SF3, SGCB, AC004381.6, TMSB15A, TUBB, CENPI, RRAGC, POLD3, ATP6V0E2, UAP1L1, TRIP13, SMPD3, ATAD5, SLC12A2, C5orf34, PARPBP, NPC2, BRCA2,
GPC1, MRTFB, NRGN, MTFR2, EMB, CIP2A, SFMBT1, SHMT1, GMFB, KNTC1, SLC35A5, FANCC, KIF20B, FAM241B, PRIMPOL, ZNF683, CCR6, ACBD5, SEMA3A, POLE2, PAQR4, HELLS, LANCL1, RP3-403A15.5, RCAN3,
ETHE1, TNFSF12-TNFSF13, SGPP1, SOAT1, HMMR, PCLAF, SGO1, DIAPH3, SHCBP1, ZHX3, CD109, KATNAL1, DHCR24, NCAPG, CEP128, TNFSF13B, TMEM87B, FMO4, NUF2, MAFG, RAB33A, NDC80, PDS5B, CSE1L, CPNE8

Study: GSE127081
